A-CA-04-2009(H1N1)_6Hour_23935999_GSE47962
Homo sapiens, Harmonizome dataset GEO Signatures of Differentially Expressed Genes for Viral Infections

Study: GSE47962
Link: http://www.ncbi.nlm.nih.gov/geo/query/acc.cgi?acc=GSE47962
Set type: virus perturbation
Association: gene-virus associations by differential expression of gene following viral infection
Measurement: gene expression by microarray

Increased expression (300):
RNF114, ACE2, FMR1, SAMD9L, PROCR, REN, IL1A, POGLUT1, GTF2A1, CYLD, DOK3, SP110, DUSP8, HES1, MICB, CCDC71L, CXCL16, MALAT1, GNB1L, XRN1, GGCX, DUSP2, AKIRIN2, HERC6, SDS,
CPLX1, CLEC16A, IRS2, SHISA5, ARID5B, FOXQ1, ZNF710, ANKLE2, AHCYL2, TLR2, LOC401357, MLKL, LRATD1, BAG3, HSH2D, MATCAP1, IFIT2, TENT5A, JAK2, MCUB, EGLN3, H4C13, SAMD9, STAT1, IFITM4P,
TNFSF13B, PABIR3, AMD1, UBQLNL, PFKFB4, NFKBIZ, NKAIN1, FAR1, C1R, SLC25A28, CSRNP1, MX1, DDX60L, RASGRP3, CDC42EP1, PARP14, ZC3HAV1, NR4A2, ZFYVE26, PARM1, IFI44, NMI, SLC39A8, IL1RN, TRIM38,
METRNL, ZMYND15, DRAM1, UCK2, PAX8, SCLT1, LMO2, GNB4, AIM2, MYCBP2, IFIT3, ELOVL7, RFX5, CDC50B, GBP2, PLSCR1, ZMIZ2, TNFRSF14, USP18, PLEKHG5, L3MBTL4, ERRFI1, TTC39B, PRPF4, NLRC5,
CASP7, CHST2, PI3, RHBDF2, RIGI, MAMDC4, TLK2, CHMP4C, TMEM140, PRRG1, OAS1, ELF4, BST2, MOAP1, SNX9, TTC32, NFIL3, AJUBA, IFIT5, PDPN, FAM20C, CLEC2D, TOR1B, LOC100506544, OAS3,
CNP, DCLRE1C, IFI44L, ISG20, PLEK2, HBEGF, OAS2, SQOR, LGALS9, TAP1, CPNE5, TRIM14, BCS1L, FOS, TRIB3, SEMA7A, SERPINB9, DHX58, OSMR, LMF2, LSM2, CFLAR, PKMYT1, ARID5A, YEATS2,
TNFSF10, EIF2AK2, MASTL, NIBAN1, IFI35, ENTREP3, ADM, RSAD2, BTN3A3, CXorf38, HIP1R, ADRB2, ZBP1, DEGS1, NUB1, SMG1, SP100, IFIH1, GADD45B, PARP10, E2F2, GLI3, GRPEL2, PSME2, HDX,
GTPBP2, RAC1, EPSTI1, ISG15, XAF1, PHF11, CXCL10, ZNFX1, PPM1K, DUOX2, APOBEC3G, BTN2A1, CALCOCO2, LAMP3, HLA-E, PSMA6, EFNA1, BTN3A2, MXD1, BCL2A1, ZG16B, SLC18B1, EGR2, PNPT1, UBXN2A,
PPP3CC, UBE2Q1, USP41P, S1PR4, PDXK, SRRT, FAM241A, HDAC4, PIM3, PURB, MCL1, DDX60, IFITM1, HERC2P2, RBBP6, UTP11, DAPP1, IFIT1, EGR1, IRF9, TRIM25, JAG1, SNHG12, OPTN, CFH,
CGGBP1, IL22RA1, MMP25, PML, TTC38, ADAR, TDRD7, RYBP, VLDLR, RTP4, PARP9, IL4I1, PREP, PMS2P3, PTGS2, MMAA, RPS6KL1, MTA1, PAPSS2, CH25H, MESD, DTX3L, SECTM1, H3C15, MARVELD3,
CFB, MMP14, MRPL17, PTX3, GPD2, AOC3, DGKD, PATL1, FSTL1, CARINH, SPATA31G1, PARP3, TAGAP, PCGF5, LGALS9C, IER2, SIRT3, LINC03124, GBP1, TRANK1, SCARB2, TRA2B, CD274, TRIM5, NCOA7,
POU5F1P3, PHLPP2, LITAF, SOX7, GPSM1, PSTPIP1, NF1, C16orf82, BATF2, CNNM4, AKIP1, LOC730183, IFI16, FAM156A, C1S, SNHG8, WARS1, HK2, STK24, SUGP2, FAS, DUSP1, XIAP, RNF31, ZCCHC2

Decreased expression (300):
LDHD, FBXL15, DDX24, ANKRD26, MRPS15, ZNF189, LOC388242, CASD1, SEC62, DARS2, TMEM242, WIPI1, TRIM27, RMND5A, PRPF40A, NDUFB2, HACL2, PAGR1, CALM1, RFC1, MRPL34, LZIC, NANS, TBCK, MRPL53,
COPB2, TALDO1, TM7SF3, SKAP1, MPLKIP, ATP6V0E2-AS1, ITCH, RANBP2, CDC37L1, CHMP3, ZNF17, SENP2, KLRG1, FUT2, REEP5, NDUFAF8, COX15, NAPEPLD, MAPDA, HIBCH, NDUFB5, COPZ1, TMEM117, SRA1, BRWD1,
ALG9, PLAAT3, NUCB2, SESN1, VCF1, SLC25A51, LINGO1, SERINC3, SLC35B3, THYN1, BECN1, GTF3C6, PHF3, PPM1H, FKBP7, TMEM39A, EPB41L4A, ZNF354A, ZNF148, GOT1, GCLC, CPNE3, HDAC8, CLIP1, CLCN3,
CLDN12, CERK, EPDR1, CHST11, NSF, NEK7, NARS2, TSPAN31, SLC25A5, CCDC126, SELENOH, YAF2, MAPKAP1, TIMM17A, MPHOSPH9, ZNF564, POLR3B, BEND5, SPG21, SCAMP1, LOC645166, UTP3, DAD1, LOC493754, PDCL,
VMA22, DENR, ME3, FDFT1, METTL18, CHCHD2, NEMP1, FLVCR1-DT, MSL2, COQ3, EMC3, SFT2D3, ELP2, MPV17, MTFMT, MORF4L1, TBC1D7, POFUT4, ENPP4, ATP2C1, MRPL43, TBC1D15, GUK1, PEX11A, ANAPC13,
SLC35A1, XRCC4, TTC8, SMN1, CZIB, SLC25A17, NMNAT3, SH3BGRL2, TM4SF1, ESYT2, MRPL12, MLX, HS2ST1, SON, AFTPH, SRRD, XPR1, C11orf52, METTL9, ZNF718, SECISBP2L, CUTA, HMGN2, TMEM33, FBXW11,
KRAS, TDRKH, PPP4R3B, MFSD11, PEX11B, RBM27, MRPL3, ZFP91, TRIM2, COIL, TMEM97, RNFT1, ATP5MC3, PHKB, PPT1, ABHD10, PDK4, ERGIC1, NDUFS6, PPP1CC, USP35, UEVLD, HCCS, PREPL, TMEM135,
ARB2A, GRPEL1, NR2C1, GABPB2, HHAT, DERL2, ARMCX5, LMBRD2, DPP8, BTD, GATC, MCEE, GOLT1A, NDUFA2, ADAM9, OPA1, PLPP1, HLCS, GPRC5B, SPCS2, TMED10, PIP4P2, CANX, COX16, PHPT1,
FAM120B, MAP7D2, PPCS, LARP7, SFT2D1, PEX19, LOC100506100, TLCD4, DAP3, KAZN, NLK, FYB2, MFSD1, ZNF268, NME2, COA1, ZNF772, KIAA1958, MRPL20, MRPS5, SINHCAF, ATP5MG, NDUFA8, COX14, CPNE8,
MITF, PHF10, ECHS1, UCHL5, WASHC5, DHRS4-AS1, ZNF280D, CAB39L, ARHGAP12, STAMBPL1, CHD1L, HIBADH, MLPH, ATF6, BCLAF3, PSD3, LOC100506302, MRPL51, DECR1, CEPT1, GPN1, LOC100506737, AKTIP, ANO10, MIMS2,
IGSF10, PRKAB1, FIG4, BHLHE41, POLR1C, HIGD1A, KICS2, ZFR, CRYBG3, C1orf50, FAM185A, SLC9D1, ALKBH1, GDPD1, TP53BP2, SIRT1, ZBTB2, CALM2, UTP25, TXNDC9, USP32, ATP6V1D, CEP290, NDUFB3, SOAT1,
TMEM223, PCCA, TMEM61, ZSCAN16, SCN4B, PDCD6IP, EMG1, COX7C, RSRC1, HMG20A, TMCO6, GALE, TMEM9B, RAD50, DDAH1, TASP1, WBP1L, PHTF1, PCDHB5, LRBA, BTBD8, ZNF622, ARPC1A, GFM2, FARS2
